BRD-K58932103
Homo sapiens, Harmonizome dataset LINCS L1000 CMAP Chemical Perturbation Consensus Signatures

Set type: small molecule perturbation
Association: gene-small molecule associations by differential expression of gene following small molecule perturbation
Measurement: gene expression by L1000 assay

Increased expression (171):
CYTH3, LMCD1, LILRB3, INKA2, SEMA3B, DMC1, F2RL1, PCDHB12, SNRPB2, AOPEP, ACTB, EBF2, SLC30A9, PIK3C2A, OSBPL9, MEX3C, PPA1, L2HGDH, SEH1L, TNFRSF14, LDLR, SEM1, AGAP1, PRDX4, VGLL3,
GLP1R, PGGHG, APOBEC3F, EXD3, WWC2, DMAC2L, SOX4, IBA57, S1PR1, PRKRA, RBM6, RAB27B, SLAMF7, WIPI1, ZNF189, IHH, SH3PXD2A, PPP1R16B, PRELID3A, MAP4K5, ANXA3, GUCY1B1, ESF1, DHCR24, PAPSS1,
KIF1C, LAPTM4B, ADRA2C, IRF4, TSPAN3, GJB1, RAB2A, NEDD9, RBBP8, SIAH1, ROBO3, LILRB2, HSD17B7, RASAL2, MAG, LGALSL, MGAT2, PDZD8, ENC1, POLH, IL22, CD200, ABI2, TSG101, TRIP10,
LILRA3, KLK10, KCNK1, FKBP3, LAMC2, RMDN1, ZC2HC1A, ZNF133, LRRC20, ERF, NMRK2, WARS2, TGM1, IQSEC3, SPIN1, OR10H1, RTRAF, THOC7, ACAA2, SLC9D1, STMN3, UNC45A, RABGGTB, MAP2, THBS2,
TSPAN31, GPSM2, LZTS3, TRO, TLX2, NTAQ1, HIGD1A, CSNK1G3, ABCA11P, LARGE1, ARFIP2, CUEDC1, LACTB2, UBASH3A, TSPAN8, SLC39A4, ADAMTS5, SMYD2, POFUT1, CBARP, NAT9, HSD17B12, PSMA5, MYRF, VWA8,
MAVS, MOCS1, RRAS2, PER1, CAVIN2, ALG5, TMEM33, TBC1D2, SST, NHS, RDH14, MBL1P, MMD, TMEFF1, CALCA, QKI, ITPA, SLC35A3, RCC1, ANXA5, YIF1A, TP53TG5, MAP9, R3HDM2, MRPL33,
BBIP1, BEST1, SNRPB, PHF20, TSPAN14, SH3GL3, PCDH1, CRYGD, DSC2, HPRT1, TOP6BL, FOXO1, PLAU, KYAT3, CORT, ITGB8, CYP2W1, POMT2, KANK3, RDH11, PELI1

Decreased expression (314):
ZBTB24 DSCR4 NALF2 SMAD5-AS1 CRYGA ADAMTS12 PTEN NEU3 RFWD3 FAM120C MAPK10 GABRB1 LINC00474 KRT32 G6PC2 PHKA1 FAM90A1 CRKL ADTRP KIF4A LUZP4 PDE8B ZNF507 TULP2 OR7E24
BCO1 IKBKE PTPRF TAS2R3 SP140L SAFB2 WRAP53 ZCCHC2 CCDC88A OR10J1 LINC01587 NUP214 KCNJ16 SNTA1 MRNIP DGKG HAUS5 FYB1 MYL4 NEK2 ITGB1BP2 RHPN1-AS1 KPNA1 ZNF174 SUGP1
MYL1 ZNF280B ASTN1 IFNA14 CA1 KIRREL1 C2CD3 ATP1B2 GALNS NPRL3 DRC4 RAB27A DPF3 CCR4 CHRM2 GRIA4 TRIM14 CHST10 TRPA1 RNASEL CYSLTR2 HTRA1 HIP1R ADAMTS6 BAZ1B
KIF20B SH3BGRL DGCR8 PPP6R3 TREML2 PRAMEF10 GALR3 USP18 NUP62CL STX4 CYLC1 IFNA21 SOSTDC1 NECAP2 ERCC3 ZNF235 IPO13 HCRTR2 RAB26 MGST2 BLM H4C1 NAA11 RNF40 USP21
KCNV2 TUBAL3 IFIT5 ADAM22 NTNG1 HMGN1 TRIM52 CABIN1 POLE MAPK1 IL10RA RSPH14 RANBP10 POLR2A DNAH9 YWHAH-AS1 UBE2L3 TEX15 IFNA16 LY6G5C FGF14 GYPB CAMK2B KREMEN2 KIAA1614
CDC27 CLTA LGALS9 BTRC GUCY2F PMFBP1 TOP3B RAB36 OR12D3 RHD GAK CSTF2 NSUN7 CDCA8 GGT1 TERF2 CHMP1A CRB1 UBAC1 GAL UBE2O IFNA7 CCL5 TRIM45 IPPK
CTAGE1 LTF COLEC10 TTI2 PTPRK NALF1 M6PR ERCC6L LPAR2 PHKA2 LMOD1 DLG3 QSOX1 SSX2IP PPM1E CCR2 AHDC1 DNAI4 PEX11A KPNA6 ARNT2 IFNA4 TAAR2 DPEP2 FIG4
VPS33B CDCP1 ITIH4 TERF2IP DCLK2 BTG4 TXN2 GSE1 GPR31 SELPLG MT3 SPIN2A SORCS3 USP10 PRR14L BCAN KRTAP5-9 SLC20A2 DNMT1 OTUB1 AGRP PYHIN1 OPCML PBX1 GPATCH4
SLC16A6 TRADD DCAF16 FGF2 GRIN2C MEIS2 IFNA2 FAM234B CFAP74 GLOD4 MED15 AZGP1P1 PGAP3 RIC3 FAM66D C1orf21 ZNF287 DCT PIN4 SIDT1 LOC100130331 PLEKHA8P1 GDF9 SPG7 SEMA3E
GDI2 ATP4A BTF3P11 SLC5A7 TMEM51 NMBR ACTR3B CLEC4M ZNF394 PIP RFPL3 DIO1 COQ6 GYPA UBE2G1 NPAP1 HTN3 MAGEB2 SPOP DCTN5 PPP1R3C CROCCP2 C1orf35 SYNCRIP TAAR3P
PRPF8 HCN4 CNNM1 PARP8 MPL RYR3 LARP4B FTSJ3 GON4L RNASE3 BLVRB GABRA4 MANBA LINC00623 CD180 AGFG2 PROZ LYST SLC22A4 RHBDL1 PAFAH2 STAB2 ZC3HAV1 ZFP30 CENPBD2P
ATP4B COPS7A SMPD2 TCN2 MAP3K20 KEL UBQLN2 HIVEP3 ERMAP ZNF280A SMR3B CD4 SRRD RCC1L MLYCD OR2J2 KAT2B NR2F1 BANP HRH4 POM121L9P TAS2R4 SIGLEC1 ARHGEF38 VPS45
RNASE2 INPP5K CXXC4 GFOD2 TNFSF18 PRODH KCNN3 TSGA10 PIERCE1 CBX5 DOP1B TFIP11 ART1 CERT1
